Organism: Homo sapiens
Source: Harmonizome dataset CMAP Signatures of Differentially Expressed Genes for Small Molecules
Set type: small molecule perturbation
Association: gene-small molecule associations by differential expression of gene following small molecule perturbation
Measurement: gene expression by microarray

Increased expression (98):
CHERP LDLRAP1 ATP4A ARAP3 PIDD1 GPR4 AGFG2 RDH5 IGFALS FYB1 CHD5 MERTK MINK1 TBR1 NADK CA1 COLQ TNFAIP3 KCNMA1 BMAL1 PLPPR2 FOSL2 PDK2 ABCA4 TRAC
EPHB1 NSD3 BIN1 GSK3A ATXN2L SPTLC2 STAG3 B3GAT3 NOX1 GK NRGN P2RX7 PPIP5K1 FCAR KCNJ8 VDR CTDSPL NR4A1 HOXC5 SCARB1 ICAM1 SCNN1B OVOL1 TTLL4 KDM8
ASIC1 DOCK9 STX2 FPR2 PYGM HOXB7 ELMO3 BRAP APBB1 GJC1 SLC28A1 IL5RA SCLY SPP2 IL11 PSMD11 TCEA2 TBL1X WIPF1 PHLDA1 CCL18 CROCC BAZ2A SPN FAM110D
STARD8 HOXA11 STAB1 PTPN7 CASP10 IL13 L1CAM MPPE1 DCHS1 APBB1IP LHX2 MINDY3 FUT2 VPS39 FAM234B SLC25A28 GPR32 PDLIM4 DGCR2 ITPR2 SH3GL3 SYNGR1 CYP3A5

Decreased expression (97):
- A2M (alpha-2-macroglobulin)
- AHR (aryl hydrocarbon receptor)
- AMOT (angiomotin)
- ANKZF1 (ankyrin repeat and zinc finger peptidyl tRNA hydrolase 1)
- ANXA10 (annexin A10)
- ARHGDIB (Rho GDP dissociation inhibitor beta)
- ATP8B2 (ATPase phospholipid transporting 8B2)
- BHMT (betaine--homocysteine S-methyltransferase)
- BIRC7 (baculoviral IAP repeat containing 7)
- C1orf54 (chromosome 1 open reading frame 54)
- CA5BP1 (carbonic anhydrase 5B pseudogene 1)
- CCL4 (C-C motif chemokine ligand 4)
- CCNA1 (cyclin A1)
- CDH22 (cadherin 22)
- CDK6 (cyclin dependent kinase 6)
- CENPO (centromere protein O)
- CHRNB1 (cholinergic receptor nicotinic beta 1 subunit)
- CHRNB2 (cholinergic receptor nicotinic beta 2 subunit)
- CHST8 (carbohydrate sulfotransferase 8)
- CLCN2 (chloride voltage-gated channel 2)
- CLCN5 (Cl-/H+ antiporter 5)
- CST8 (cystatin 8)
- CYP20A1 (cytochrome P450 family 20 subfamily A member 1)
- CYP2B7P (cytochrome P450 family 2 subfamily B member 7, pseudogene)
- CYP2J2 (cytochrome P450 family 2 subfamily J member 2)
- DAPP1 (dual adaptor of phosphotyrosine and 3-phosphoinositides 1)
- DHX8 (DEAH-box helicase 8)
- ESPN (espin)
- FGF17 (fibroblast growth factor 17)
- FGF22 (fibroblast growth factor 22)
- FOLR2 (folate receptor beta)
- GAB2 (GRB2 associated binding protein 2)
- GLMN (glomulin)
- GNL3LP1 (G protein nucleolar 3 like pseudogene 1)
- GUSBP3 (GUSB pseudogene 3)
- H2AC13 (H2A clustered histone 13)
- HDAC11 (histone deacetylase 11)
- HPGDS (hematopoietic prostaglandin D synthase)
- HSD17B3 (hydroxysteroid 17-beta dehydrogenase 3)
- HTR1E (5-hydroxytryptamine receptor 1E)
- IGKV1D-13 (immunoglobulin kappa variable 1D-13)
- KBTBD4 (kelch repeat and BTB domain containing 4)
- KCNQ3 (potassium voltage-gated channel subfamily Q member 3)
- KDM5D (lysine demethylase 5D)
- KHDRBS3 (KH RNA binding domain containing, signal transduction associated 3)
- L1TD1 (LINE1 type transposase domain containing 1)
- LDHC (lactate dehydrogenase C)
- LGR4 (leucine rich repeat containing G protein-coupled receptor 4)
- LIAS (lipoic acid synthetase)
- LMTK1 (lemur tail kinase 1)
- LY6D (lymphocyte antigen 6 family member D)
- MAGEA5P (MAGE family member A5, pseudogene)
- MAP3K6 (mitogen-activated protein kinase kinase kinase 6)
- MATK (megakaryocyte-associated tyrosine kinase)
- MEPE (matrix extracellular phosphoglycoprotein)
- MIR600HG (MIR600 host gene)
- MN1 (MN1 proto-oncogene, transcriptional regulator)
- MXRA5 (matrix remodeling associated 5)
- NLRP2 (NLR family pyrin domain containing 2)
- NNAT (neuronatin)
- NXPH3 (neurexophilin 3)
- OR7E47P (olfactory receptor family 7 subfamily E member 47 pseudogene)
- PCDHA5 (protocadherin alpha 5)
- PCDHB3 (protocadherin beta 3)
- PDE11A (phosphodiesterase 11A)
- PLA2G2E (phospholipase A2 group IIE)
- PNMT (phenylethanolamine N-methyltransferase)
- POGLUT1 (protein O-glucosyltransferase 1)
- PPP2R2D (protein phosphatase 2 regulatory subunit Bdelta)
- PRSS50 (serine protease 50)
- RAB33B (RAB33B, member RAS oncogene family)
- RCAN2 (regulator of calcineurin 2)
- RFWD3 (ring finger and WD repeat domain 3)
- RNF185 (ring finger protein 185)
- ROPN1B (rhophilin associated tail protein 1B)
- RPL23AP32 (ribosomal protein L23a pseudogene 32)
- SATB1 (SATB homeobox 1)
- SCAI (suppressor of cancer cell invasion)
- SLC30A1 (solute carrier family 30 member 1)
- SLC35F5 (solute carrier family 35 member F5)
- SSR3 (signal sequence receptor subunit 3)
- STAT5A (signal transducer and activator of transcription 5A)
- SUZ12P1 (SUZ12 pseudogene 1)
- TBXT (T-box transcription factor T)
- TICAM1 (TIR domain containing adaptor molecule 1)
- TINAGL1 (tubulointerstitial nephritis antigen like 1)
- TMLHE (trimethyllysine hydroxylase, epsilon)
- TNFRSF14 (TNF receptor superfamily member 14)
- TUBA4B (tubulin alpha 4b)
- TUBB1 (tubulin beta 1 class VI)
- WDR13 (WD repeat domain 13)
- ZC4H2 (zinc finger C4H2-type containing)
- ZNF160 (zinc finger protein 160)
- ZNF276 (zinc finger protein 276)
- ZNF611 (zinc finger protein 611)
- ZNF652 (zinc finger protein 652)
- ZNF654 (zinc finger protein 654)

Set: felodipine-337
